Organism: Homo sapiens
Source: Harmonizome dataset CM4AI KOLF21J CRISPRi Gene Perturbation Atlas
Set type: gene perturbation
Association: gene-gene perturbation associations by differential expression of gene A following perturbation of gene B
Measurement: gene expression by RNA-seq

Increased expression (246):
ANXA10, AKR1C2, MUC6, TMIGD1, MGAM2, TMC2, ENTPD8, C2CD4B, COL17A1, MRC1, LTB, ZNF705D, CRYBB3, PARP15, IZUMO4, RABL6, SLC45A2, GP1BA, DNAH1, ANKRD30A, CSTA, CTAGE15, CER1, CXorf58, IRAG2,
COX6A2, MS4A15, TM4SF19, EIF2A, SRL, TSSK4, FOXL1, GPR75, NFAM1, SIX6, COL19A1, KMT2C, CLEC3A, KLHL36, PCDHA2, TAL1, CMBL, ATP1B1, OLFM4, VPS45, FPR1, CARD16, NPAP1, TKTL1, ATPAF2,
CDKN2B, RAX, GJA10, SH2D6, SLC25A41, PCDHB8, OR10A4, DSG3, PAX3, CD200, FAM156B, AKR7L, HCRTR1, VWA5B2, MS4A4A, LIPH, SLC22A13, DIXDC1, PRICKLE4, GLYAT, FAM43B, FAM90A12, GUCY1A1, LOC112694756, H1-6,
STING1, GNGT2, SPATS1, GIPC3, MYO5A, ST6GALNAC1, CAPN9, FMOD, PLAAT4, CCDC198, ACKR5, SPATA31H1, REELD1, SRARP, CALHM4, EZHIP, ARMH2, DUSP29, DYNLT4, CALHM5, PALM2AKAP2, GRID1, PROX2, SBSN, GSC,
CCR8, GJD2, GLP2R, C1QL4, SH3TC2, PDE1B, AMHR2, CKB, NPHP1, TACR2, UTS2, RDH8, RAB36, KHDC1L, DYNLRB2, GATA3, CLEC6A, ACE2, PCDHGC4, METTL8, GPR83, PNPLA1, AGT, LIM2, MT1A,
CCL27, TMEM132D, CNTF, LRTM2, S100A14, THTPA, KNCN, CXCR6, CYSLTR1, IL21R, GAL3ST2, UBE2D2, POTEA, SLC7A4, NUTM2F, CACFD1, PRRX1, ACKR1, FZD1, PRSS55, TSPAN32, PLA2G12B, GML, CNTNAP1, FAM177B,
SCNN1D, B4GALNT2, DLX3, DLX2, SDS, GPR62, FAT3, KCNA5, SMPD1, ETHE1, SLC37A1, UTS2B, C11orf16, CLEC4D, CFH, NLRP14, KIF3C, COX7B2, KISS1, GTF2A1L, CDRT15L2, IGF2, GOLGA8M, GRP, XAGE3,
S100A1, SEC24B, RPS3A, FIBCD1, FGF8, HRG, PPWD1, S100A9, MANF, OIT3, DNAJA4, CHRNB3, BMP3, TAS2R19, FAM216A, MMP20, OC90, MUC20, GPT, CTNNAL1, TPH1, GPR176, DNAH8, ANGPTL3, ANGPTL6,
SDSL, TMPRSS13, HGFAC, HSPH1, CD80, STOML3, ALPK2, MAF1, CD22, LGALS4, CLCA4, PITX1, PMFBP1, TMEM52B, HMMR, FNDC9, EPB41L2, TFB2M, ABCB7, CXXC5, CNOT4, FLYWCH1, COA8, JPT1, RECQL,
DSCAM, BBS9, CRACR2B, TOX3, SP6, CIROZ, BBS10, IL1RAPL1, TGFBR3, H3C1, PKHD1L1, AKNAD1, ABTB2, CCDC88C, HJURP, TSFM, HNRNPC, RAB32, IER3IP1, DRC8, SGO1

Decreased expression (100):
MARCHF9 PNMA6A NPY5R LYG2 CYP2F1 LIMS2 CYTH3 LSMEM1 PLK5 ZGRF1 KHDC3L ADAMTSL2 JKAMP ZNF341 LONRF2 KAT2A DYRK3 FGF9 CENPV NWD2 CFAP53 ARHGEF15 OXT PGBDF ELMO3
H2AZ1 MYORG LMNTD1 SLC22A1 ARHGEF38 ARHGEF33 NPNT GUSB ZNF99 NUCLEOLIN CPNE8-AS1 ZNF586 ELF4 CD5 CARD14 CHRND CPHXL2 PCBD2 TTC16 HS3ST4 MAMDC4 ITGB7 KRTAP5-11 CNPY4 CST1
SAMD15 BTNL9 DGCR6 ALDH3B1 P2RX2 ACSM1 TBCK MYNN MEIS1 NLRP3 TSPAN14 MMP11 ICAM4 CLCNKA DDI2 FADS6 TPI1 PORCN P2RY1 NEIL1 ANAPC13 GRIPAP1 BSPRY TSPAN2 EPOR
ZDHHC13 DYNLL1 TARBP1 WASF1 DNAJC5 PIANP CDCA7 TES NELFB ZNF655 AP1S2 MAP3K21 SCD CMTM7 BTG3 ECHDC3 SBF1 KLHL20 NGF PTAFR GUK1 CENPW F7 TMEM116 PROC

Gene set: TPRN
taperin. This locus encodes a sensory epithelial protein. It was defined by linkage analysis in three Pakistani families to lie between D9S1818 (centromeric) and D9SH6 (telomeric). Mutations at this locus have been associated with autosomal recessive deafness. [provided by RefSeq, Oct 2010] (NCBI Entrez Gene Database, 286262)
